Organism: Homo sapiens
Source: Harmonizome dataset NIBR DRUG-seq U2OS MoA Box Gene Expression Profiles
Set type: drug perturbation
Association: gene-drug perturbation associations by differential expression of gene following drug perturbation
Measurement: gene expression by RNA-seq

Increased expression (10):
RPS18, RPL18A, MYH6, GNG5, MYL2, SRMS, EIF5AL1, PELP1, COX8A, NDUFA3

Decreased expression (20):
- KLHDC10 (kelch domain containing 10)
- ERO1A (endoplasmic reticulum oxidoreductase 1 alpha)
- PPA1 (inorganic pyrophosphatase 1)
- RPL9 (ribosomal protein L9)
- PFDN5 (prefoldin subunit 5)
- RPS12 (ribosomal protein S12)
- CHMP2B (charged multivesicular body protein 2B)
- BPTF (bromodomain PHD finger transcription factor)
- ZSCAN18 (zinc finger and SCAN domain containing 18)
- BCL11B (BCL11 transcription factor B)
- SIAH2 (siah E3 ubiquitin protein ligase 2)
- COPB1 (coat protein complex I subunit beta 1)
- DNAJC30 (DnaJ heat shock protein family (Hsp40) member C30)
- RPS23 (ribosomal protein S23)
- PRAME (PRAME nuclear receptor transcriptional regulator)
- MAPK1IP1L (mitogen-activated protein kinase 1 interacting protein 1 like)
- RPS20 (ribosomal protein S20)
- DNAL1 (dynein axonemal light chain 1)
- TXN2 (thioredoxin 2)
- COX6C (cytochrome c oxidase subunit 6C)

Gene list: AD-91-LE02_0.1uM
Dose=0.1uM, Felbamate, GABA(A) Receptor Modulators targeting GRIN2A, GRIN2B, GRIN3A (Novartis, 3331)
Link: https://pubchem.ncbi.nlm.nih.gov/compound/3331
